Gene list: BC-09-JG96_0.01uM
Species: Homo sapiens
Database: Harmonizome dataset NIBR DRUG-seq U2OS MoA Box Gene Expression Profiles
Description: Dose=0.01uM, Cgs 23885, Lipoxygenase Inhibitors;Non-Steroidal Antiinflammatory Drugs targeting ALOX5 (Novartis, 131820)
Link: https://pubchem.ncbi.nlm.nih.gov/compound/131820
Set type: drug perturbation
Association: gene-drug perturbation associations by differential expression of gene following drug perturbation
Measurement: gene expression by RNA-seq

Increased expression (21):
- FAU (FAU ubiquitin like and ribosomal protein S30 fusion)
- RPS4X (ribosomal protein S4 X-linked)
- RPS21 (ribosomal protein S21)
- RPLP2 (ribosomal protein lateral stalk subunit P2)
- LGALS1 (galectin 1)
- RPS29 (ribosomal protein S29)
- RPL18A (ribosomal protein L18a)
- NDUFA11 (NADH:ubiquinone oxidoreductase subunit A11)
- GNAS (GNAS complex locus)
- C19orf33 (chromosome 19 open reading frame 33)
- TRMT112 (tRNA methyltransferase activator subunit 11-2)
- RPL27 (ribosomal protein L27)
- RPLP1 (ribosomal protein lateral stalk subunit P1)
- MRPL40 (mitochondrial ribosomal protein L40)
- SNRPD2 (small nuclear ribonucleoprotein D2 polypeptide)
- UQCR11 (ubiquinol-cytochrome c reductase, complex III subunit XI)
- PTCD1 (pentatricopeptide repeat domain 1)
- APRT (adenine phosphoribosyltransferase)
- RPL18 (ribosomal protein L18)
- CSNK1E (casein kinase 1 epsilon)
- LMNA (lamin A/C)

Decreased expression (5):
- DHRS2 (dehydrogenase/reductase 2)
- IMPA2 (inositol monophosphatase 2)
- CLU (clusterin)
- OGDH (oxoglutarate dehydrogenase)
- HERC2 (HECT and RLD domain containing E3 ubiquitin protein ligase 2)
